BRD-K84924563_6-diazo-5-oxo-l-norleucine_HA1E_24.0_h_40.0_um
Homo sapiens, Harmonizome dataset LINCS L1000 CMAP Signatures of Differentially Expressed Genes for Small Molecules

Set type: small molecule perturbation
Association: gene-small molecule associations by differential expression of gene following small molecule perturbation
Measurement: gene expression by L1000 assay

Increased expression (19):
- PLAU (plasminogen activator, urokinase)
- SCGB1D2 (secretoglobin family 1D member 2)
- PDXK (pyridoxal kinase)
- COL10A1 (collagen type X alpha 1 chain)
- RCBTB2 (RCC1 and BTB domain containing protein 2)
- SLC12A8 (solute carrier family 12 member 8)
- PHLDA2 (pleckstrin homology like domain family A member 2)
- RFTN1 (raftlin, lipid raft linker 1)
- NETO2 (neuropilin and tolloid like 2)
- HOXB6 (homeobox B6)
- ORC1 (origin recognition complex subunit 1)
- DENND1B (DENN domain containing 1B)
- CD24 (CD24 molecule)
- IFNAR1 (interferon alpha and beta receptor subunit 1)
- CLDN3 (claudin 3)
- 1060P11.3
- EEF1A2 (eukaryotic translation elongation factor 1 alpha 2)
- PEG10 (paternally expressed 10)
- CHN1 (chimerin 1)

Decreased expression (18):
RPS11 PTPRN2 PPIC LAMC1 SERPINI1 PLS3 CEACAM5 TCIM CFI MLF1 SFN ANXA5 NRN1 SEL1L3 ADIRF SH3BP4 KRT23 TFF3
